Phenelzine-27 mg/kg in Water-Rat-Heart-3d
Rattus norvegicus, Enrichr library DrugMatrix

Set type: genes differentially expressed in rat or human cells and tissues after a compound
Resource: https://ntp.niehs.nih.gov/drugmatrix/

Up-regulated or higher (342):
Abhd8, Acadl, Acadm, Acadvl, Acat1, Acox1, Acsl1, Actn2, Adora3, Adprhl1, Agl, Aifm1, Ak3, Akr1b1, Aldh6a1, Anapc5, Aoc3, Apobec1, ARD1, Arhgap21, Arid2, Arl2bp, Arl6ip5, Arl8b, Arrb2,
Asic3, Atp1b1, Atp2b1, Atp5f1a, Atp5f1c, Atp5mc1, Atp5mc2, Atp5mc3, Atp5pb, Atp6v0e2, Baat, Bag3, Bpnt1, Bsg, Btbd1, Btbd10, Btf3, Bzw1, Bzw2, C1h19orf81, C9h2orf69, Capn15, Card19, Casq2, Cbr4,
Ccdc141, Ccl5, Ccng1, Ccni, Ccz1, Cd36, Cd63, Cdc42, Cdc50a, Ceacam9, Chordc1, Chpt1, Cidea, Cisd1, Clns1a, Clu, Coa5, Cox10, Cox14, Cox18, Cox8b, Cpne3, Cpt1a, Cpt1b, Csde1,
Csnk1d, Ctnnal1, Ctsf, Ctsh, Cyb5b, Cyp4b1, Dars1, Dcn, Dcxr, Ddc, Ddi2, Decr1, Dhdds, Dlat, Dlc1, Dnaja2, Dnajc8, Dsp, Dync1i2, Echs1, Efr3a, Egln1, Egln3, Ehd1, Ehd4,
Eif4g2, Eif5, Elp2, Entpd4, Ets1, Fam53a, Fbxo6, Fbxw5, Fh, Fth1, Fundc1, Fyttd1, Galnt2, Gbe1, Gja1, Gldc, Glod5, Golga7, Got2, Gpc1, Grpel1, Gsta2, Gstp1, Hadh, Hadhb,
Hbs1l, Herpud1, Hfe, Hmga2, Hnrnpk, Hprt1, Hrc, Hrg, Hspa5, Hspb7, Htra3, Icam1, Id1, Idh3g, Immt, Inhbe, Irf2bpl, Ivd, Ivns1abp, Kansl2, Kat2b, Kcna2, Kcnt1, Khdc4, Kiaa0930,
Klf9, Lage3, Lamtor2, Ldaf1, Ldha, Ldhb, Lgalsl, Lman1, LOC100125365, LOC120101643, LOC366772, LOC494529, LOC685548, LOC690109, Lrpprc, Macrod1, Manf, Marchf6, Mat2b, Mbd3, Mdh1, Mdh2, Mfn2, Mgll, Mgp,
Micu2, Mlycd, Mmp2, Mpc1, Mpdu1, Mrpl43, Mrpl45, Mrps18b, Mrps27, Mrps30, Mrps5, Mrps7, Msl3, Msx2, Mtus1, Mybpc3, Mylk3, Nap1l4, Naxe, Ndufa3, Ndufa5, Ndufb11, Ndufb7, Ndufb8, Ndufs2,
Ndufs6, Ndufs7, Nek7, Nek9, Nexn, Nfib, Nlgn2, Nme2, Nnt, Nol3, Nomo1, Nptxr, Osbp, Otud4, Pabir1, Pacsin2, Palm2akap2, Pccb, Pdk2, Pecr, Penk, Pfdn2, Pgam1, Pi4ka, Plk2,
Pln, Pnpla2, Pnrc2, Poglut3, Popdc2, Ppfibp1, Ppp1cb, Ppp1r3c, Ppp3ca, Prkab1, Prkar1a, Prkra, Psma4, Psma6, Psmc1, Psmc5, Psmd11, Psmd2, Psme1, Psmg1, Ptcd3, Ptgr1, Ptp4a3, Pxmp2, Pxmp4,
Rab12, Rac1, Rack1, Rai14, Rbm8a, Rbpms, Rcan2, Reck, Retreg1, Retsat, Rfx7, Rgs5, Rnf10, Rnf114, Rnh1, Rnps1, Rps10, Rps11, Rps8, Rrad, Rraga, Rwdd4, Sars1, Scn1b, Scn4a,
Sctr, Sdhb, Sdhd, Septin4, Serf2, Serpini2, Sesn1, Sgcb, Shmt2, Sirt5, Slain2, Slc12a7, Slc25a20, Slc25a4, Slc38a2, Smim3, Sod1, Sorbs1, Sox18, Ssr3, Stard7, Stt3b, Sub1, Suclg1, Syngr3,
Sypl1, Tacr1, Tcf4, Tfam, Timm23, Tle5, Tmed2, Tmed9, Tmem38a, Tmem65, Tmem82, Tmod1, Tpt1, Trex1, Trnt1, Tsc22d4, Tsen34, Tspan12, Tspan3, Ttc1, Ttc19, Ttn, Txlnb, Tyrobp, Ube2b,
Ube2j2, Ube2z, Ubl3, Ugp2, Uqcrc2, Urod, Usp14, Usp33, Vamp4, Vdac2, Vps51, Wbp2, Wsb2, Xpo1, Xpo7, Ypel3, Ywhah

Down-regulated or lower (258):
Abi3bp, Abra, Acaa2, Acad8, Acads, Acta1, Acta2, Adam15, Adamts1, Auh, Alas1, Alas2, Anxa1, Anxa5, Apoo, Araf, Armcx3, Atp5f1d, Atp5po, Baiap2, Banf1, Bckdhb, Bmal1, Bola3, Brd2,
Bri3, Btg2, Calm3, Cav1, Cavin1, Ccdc12, Ccdc80, Ccn2, Cd74, Cfl1, Chd4, Chst10, Churc1, Ckm, Col4a1, Col4a5, Col5a1, Col5a3, Col6a1, Col6a3, Copb2, Coq10a, Cox6a2, Cox7a2l, Cox7b,
Cpd, Cr1l, Cryab, Cs, Csrp1, Csrp3, Ctdsp1, Cycs, Dab2ip, Dennd5a, Dnpep, Dync1li2, Eef1b2, Efnb3, Ehd2, Eif2s1, Eif4a1, Eln, Emc10, Ephx2, Esd, Etfb, Fabp4, Fam120a, Fam89b,
Fbln5, Fcf1, Fgl2, Fhl1, Fhl2, Flna, Fmc1, Fos, Gadd45a, Gda, Gpx3, Grn, Hacd1, Hand1, Hccs, Hcfc1r1, Hhatl, Hk1, Hmgn1, Hopx, Hs1bp3, Hsbp1, Hspb6, Hspb8, Hspe1,
Ibsp, Id3, Idh3a, Ipo7, Iqsec2, Itga7, Itgb1bp2, Itm2c, Jup, Kank1, Pnp, Lamb1, Ldhal1, Lhfpl6, Lmcd1, Lmod2, Lrp1, Lsm5, Ltbp4, Man2c1, Map2k5, Map3k12, Mesd, Mfap5, Micos10,
Mlip, Mmp15, Mrpl17, Mrpl42, Mrpl52, Mrps23, Mrps25, Mrps35, Mrps9, Msrb1, Mtmr6, Myadm, Myh11, Myo9b, Ndufa10l1, Ndufb10, Ndufb5, Ndufv2, Nedd4, Nf1, Nfe2l2, Niban2, Nid2, Nrep, Nubp1,
Nudt3, Oxa1l, Park7, Pcmtd2, Pcolce, Pdia3, Pdlim3, Pfdn1, Pgk1, Phb2, Phldb1, Pitpnb, Pkdcc, Pkig, Pkp2, Pla2g5, Plec, Pmm2, Pmp22, Pnrc1, Pom121, Ppa1, Ppp1r18, Ppp1r9b, Prdx2,
Prpf6, Prph, Psmb3, Psmc4, Psmd4, Ptgis, Rab11a, Ramp2, Ran, Rangrf, Rarres2, Rbbp7, RGD1561181, Rhoc, Rnpep, Rpl10, Rpl10a, Rpl12, Rpl23, Rpl29, Rpl32, Rpl39, Rpl6, Rps15, Rps17,
Rps19, Rps3a, Rps6, Rpsa, S100a1, S100a16, S100a4, Samm50, Sdcbp, Selenop, Selenow, Septin2, Sh3bgr, Shank3, Smad5, Snrnp27, Snx3, Sorbs2, Sparc, Sparcl1, Sptbn1, Srsf5, Stmn1, Swi5, Tagln,
Tagln2, Tardbp, Tbca, Tcp1, Tefm, Tfrc, Timm17a, Tln1, Tmem14c, Tmem256, Tmpo, Tnfrsf12a, Tnni3, Tns1, Tomm22, Tpm1, Tpm2, Tpm4, Tsc22d1, Ttc13, Tuba1b, Tubb4b, Tubb5, Txnip, Uqcrh,
Usp5, Vdac3, Vim, Wdr83os, Xirp1, Yae1, Zeb1, Zfp36l2
